Cysteamine (hydrochloride)_SW1417
Homo sapiens, Harmonizome dataset Tahoe Therapeutics Tahoe 100M Perturbation Atlas

Cysteamine (hydrochloride) perturbation in SW1417 cell line (Tahoe Therapeutics)

Set type: drug perturbation
Association: gene-drug perturbation associations by differential expression of gene following drug perturbation
Measurement: gene expression by RNA-seq

Increased expression (100):
- DCBLD2 (discoidin, CUB and LCCL domain containing 2)
- CTNNB1 (catenin beta 1)
- H1-0 (H1.0 linker histone)
- MKI67 (marker of proliferation Ki-67)
- TPX2 (TPX2 microtubule nucleation factor)
- SNX9 (sorting nexin 9)
- CENPF (centromere protein F)
- PMEPA1 (prostate transmembrane protein, androgen induced 1)
- ACTN4 (actinin alpha 4)
- ZNRF3 (zinc and ring finger 3)
- NCEH1 (neutral cholesterol ester hydrolase 1)
- BCL2L1 (BCL2 like 1)
- PTK2 (protein tyrosine kinase 2)
- TOP2A (DNA topoisomerase II alpha)
- B4GALT5 (beta-1,4-galactosyltransferase 5)
- NEBL (nebulette)
- NEDD4L (NEDD4 like E3 ubiquitin protein ligase)
- MACC1 (MET transcriptional regulator MACC1)
- MYOF (myoferlin)
- IMMP2L (inner mitochondrial membrane peptidase subunit 2)
- SYNE2 (spectrin repeat containing nuclear envelope protein 2)
- SVIL (supervillin)
- NAV2 (neuron navigator 2)
- TBC1D5 (TBC1 domain family member 5)
- PKP4 (plakophilin 4)
- UBE2H (ubiquitin conjugating enzyme E2 H)
- TXNIP (thioredoxin interacting protein)
- EHBP1 (EH domain binding protein 1)
- FRMD5 (FERM domain containing 5)
- SPTBN1 (spectrin beta, non-erythrocytic 1)
- ECT2 (epithelial cell transforming 2)
- SMC4 (structural maintenance of chromosomes 4)
- GPRC5A (G protein-coupled receptor class C group 5 member A)
- PRELID2 (PRELI domain containing 2)
- YWHAZ (tyrosine 3-monooxygenase/tryptophan 5-monooxygenase activation protein zeta)
- OSBPL10 (oxysterol binding protein like 10)
- CENPE (centromere protein E)
- ITGA6 (integrin subunit alpha 6)
- RAD21 (RAD21 cohesin complex component)
- TGFA (transforming growth factor alpha)
- SLC20A1 (solute carrier family 20 member 1)
- ASPM (assembly factor for spindle microtubules)
- DCUN1D3 (defective in cullin neddylation 1 domain containing 3)
- EZR (ezrin)
- NCKAP1 (NCK associated protein 1)
- CKAP5 (cytoskeleton associated protein 5)
- TGFBR2 (transforming growth factor beta receptor 2)
- CTDSPL (CTD small phosphatase like)
- CDC42BPA (CDC42 binding protein kinase alpha)
- CLDN4 (claudin 4)
- CCNL1 (cyclin L1)
- FAM3C (FAM3 metabolism regulating signaling molecule C)
- PPDPF (pancreatic progenitor cell differentiation and proliferation factor)
- GPSM2 (G protein signaling modulator 2)
- KIF4A (kinesin family member 4A)
- ANKRD28 (ankyrin repeat domain 28)
- PLAUR (plasminogen activator, urokinase receptor)
- TRAPPC9 (trafficking protein particle complex subunit 9)
- LUC7L3 (LUC7 like 3 pre-mRNA splicing factor)
- ANXA11 (annexin A11)
- AOPEP (aminopeptidase O (putative))
- NRP1 (neuropilin 1)
- NKD1 (NKD inhibitor of Wnt signaling pathway 1)
- ANKRD12 (ankyrin repeat domain 12)
- SMYD3 (SET and MYND domain containing 3)
- KLF10 (KLF transcription factor 10)
- SRPK2 (SRSF protein kinase 2)
- TXNRD1 (thioredoxin reductase 1)
- KDM7A (lysine demethylase 7A)
- KMT2C (lysine methyltransferase 2C)
- SKAP2 (src kinase associated phosphoprotein 2)
- MICAL2 (microtubule associated monooxygenase, calponin and LIM domain containing 2)
- EXOC6B (exocyst complex component 6B)
- MATR3 (matrin 3)
- ARHGAP42 (Rho GTPase activating protein 42)
- WWOX (WW domain containing oxidoreductase)
- GSK3B (glycogen synthase kinase 3 beta)
- CTNND1 (catenin delta 1)
- YAP1 (Yes1 associated transcriptional regulator)
- USP3 (ubiquitin specific peptidase 3)
- TRIM44 (TRIM family member 44)
- FLNA (filamin A)
- DIAPH1 (diaphanous related formin 1)
- EPB41L1 (erythrocyte membrane protein band 4.1 like 1)
- CEP192 (centrosomal protein 192)
- ID1 (inhibitor of DNA binding 1)
- NAMPT (nicotinamide phosphoribosyltransferase)
- PRRG1 (proline rich and Gla domain 1)
- NF1 (neurofibromin 1)
- RNF145 (ring finger protein 145)
- UACA (uveal autoantigen with coiled-coil domains and ankyrin repeats)
- ETV6 (ETS variant transcription factor 6)
- RPS21 (ribosomal protein S21)
- TNRC18 (trinucleotide repeat containing 18)
- BCLAF1 (BCL2 associated transcription factor 1)
- EXOC4 (exocyst complex component 4)
- RNF43 (ring finger protein 43)
- EPS8 (EGFR pathway substrate 8, signaling adaptor)
- NPEPPS (aminopeptidase puromycin sensitive)
- B2M (beta-2-microglobulin)

Decreased expression (100):
PTMA, ABTB2, IFRD1, HSP90B1, HSPA5, HM13, NDRG1, TPT1, GNAS, INTS6, PDIA3, FNDC3B, CANX, VCL, ANKHD1, SERPINE2, GBE1, MAML2, GMDS, ARIH1, RABGEF1, CLIP2, RPS24, POLR2A, RPS6,
RPS25, GFPT1, RPLP1, RPL35A, TPM4, NUFIP2, P4HB, CEMIP, HSP90AB1, RTN3, TIMP2, CEMIP2, PPP1R13B, TNFRSF21, TAS2R14, GOLGB1, KLF5, UBAP2, ZSWIM6, SLC9A1, RCOR1, HDLBP, FAM107B, CDK13, RPL31,
TUFT1, EPCAM, COTL1, SLC12A2, SDK1, PTPRN2, EIF2AK3, ATP1A4, HSP90AA1, HSPD1, SMURF2, MORF4L2, CBFA2T2, ANXA2, PKM, SLC2A3, TBC1D8, TMSB10, PDIA5, CTNNA2, BZW2, LASP1, STX5, RAB10, MYH14,
RALY, RPLP0, ASH1L, SRP54, RPS3, KDM5B, ERN1, P4HA1, RAB7A, KCMF1, ZMYND8, LGALS3, ATP2A2, SNTB1, KAT6B, CRIM1, MYO1E, SEC24D, PTGES2, RPL15, LARP1B, CTSD, GLG1, COPB1, ATP1B1
